Organism: Rattus norvegicus
Source: Enrichr library DrugMatrix
Set type: genes differentially expressed in rat or human cells and tissues after a compound
Resource: https://ntp.niehs.nih.gov/drugmatrix/

Up-regulated or higher (296):
Abcc1, Acp5, Acta2, Adam10, Adamtsl2, Adamtsl4, Adgre5, Adss2, Aif1, Akr1a1, Akr1b1, Aldh3a2, Ap2m1, Apobec1, Apoe, ARD1, Arhgap45, Arrb2, Atad1, Atp13a1, Atp1b3, Atp5mc2, Atp6v1c1, Bcr, Brd2,
Bri3, Bsg, Btbd2, Btf3, Btg2, C17h6orf62-ps1, C19h1orf198, C1qa, C1qb, C1qc, C2, C9h2orf69, Cabin1, Camta2, Canx, Cavin2, Cavin3, Cc2d1b, Cd36, Cd53, Cd63, Cdc42, Chd3, Clec4a3, Clic2,
Clic5, Cln6, Clu, Cmtr1, Cnot8, Cnp, Cnpy3, Coa5, Col4a1, Col6a1, Copz1, Cotl1, Cp, Crlf3, Csrp1, Ctsc, Ctss, Ctsz, Cuta, Cxcl10, Cxcl12, Cxcl9, Cyb561a3, Degs1, Dennd2b,
Dennd4b, Dlc1, Dnase1l3, Dnpep, Dpp7, Dus1l, Dusp3, Eif5, Eln, Erp29, Etnk1, Ets1, Eva1b, Fbh1, Fbln5, Fcgr3a, Fcgrt, Fcna, Fermt3, Fkbp1a, Flna, Fmnl1, Fmod, Fnbp4, Fos,
Gbp2, Gdi2, Git2, Gnb1, Gpsm3, Gpx3, Grn, Gstp1, Hal, Hck, Helz2, Herpud1, Hmox1, Hnrnpa1, Hspa5, Hspa8, Iah1, Id3, Ifit2, Ifit3, Inpp5b, Inpp5d, Ip6k1, Irf1, Irf5,
Irf7, Irf9, Itm2c, Kansl2, Klf6, Pnp, Kmt5c, Lamp1, Lamtor1, Laptm5, Lat, Lck, Lcp1, Ldha, Lgals3bp, LOC100910973, LOC120101643, LOC286991, LOC366772, LOC641523, Loxl1, Lrg1, Lrp1, Ltbp4, Ly86,
Maf, Map2k1, Map3k12, Marcksl1, Mbd3, Mfge8, Mgat1, Mob1a, Mrfap1, Mrpl17, Mrps5, Ms4a7, Msln, Msmo1, Myh9, Myo1g, Nap1l4, Nedd4, Nherf1, Nkg7, Nnt, Notch1, Npc2, Nr1h3, Nr2f2,
Nrep, Nsmaf, Nubp1, Oas1k, Oasl, Osbpl9, Ostf1, P4hb, Parp14, Pcolce, Pdia3, Peli1, Pgap6, Pgghg, Pgk1, Phlda3, Pik3cd, Pitpnm1, Plaa, Plaat3, Plac8, Plbd2, Plcg1, Ppp1cc, Ppp1r18,
Ppp2r1b, Prex1, Prg2, Prpf6, Psmb10, Psmb9, Psmd11, Psmd2, Psmd3, Psme1, Ptpro, Pttg1ip, Puf60, Pxdn, Rab11b, Rab29, Rab3ip, Rack1, Ramp2, Rarres2, Rassf5, RGD1561181, RGD1563521, Rgs19, Rheb,
Rhog, Rnf114, Rpl12, Rrp7a, RT1-Da, RT1-DMa, Samd9, Sdf2l1, Selenop, Septin1, Septin4, Septin9, Sert1, Sf3b2, Sft2d1, Shfl, Shisa5, Slc25a36, Slc35b2, Slc40a1, Slc45a3, Slco2b1, Smad5, Snw1, Sp110,
Sparc, Sptbn1, Srp68, Srsf5, Stat1, Stat2, Stip1, Stk10, Stk38, Stx4, Sumo3, Tagln2, Tatdn2, Tbc1d2b, Tcf7, Thada, Tln1, Tln2, Tmbim6, Tmem126a, Tmem176a, Tmem43, Tmem50a, Tmem51, Tnip1,
Tns1, Tpm4, Trappc6a, Trex1, Trnt1, Tsc22d1, Ttyh3, Tuba1b, Txn1, Txnip, Ubqln1, Unc93b1, Usp18, Vcam1, Vim, Vps29, Vsir, Wipf1, Zeb1, Zfp36, Zfp36l1

Down-regulated or lower (304):
Abcb10, Abtb1, Adora3, Akap17a, Alad, Alas2, Alox15, Ankrd13c, Anp32e, Anxa1, Ap1s2, Arhgap11a, Arhgef18, Arl8b, Asic3, Asns, Asxl1, Atad2, Atp2b1, Atp5f1a, Atp5f1c, Atp5mc1, Atp5mf, Baat, Banf1,
Bcas2, Blk, Bnip3l, Bola3, Bpgm, Bst1, Bzw2, C1h9orf40, Ca2, Calm2, Capn15, Carhsp1, Ccl6, Ccna2, Ccnt2, Cd37, Cd48, Cd74, Cdca8, Cdk1, Cdk11bl1, Cdkn2c, Cdr2, Cenpt, Chchd3,
Chst10, Churc1, Cic, Cks2, Clta, Cltc, Cnot10, Cnppd1, Cops2, Cops4, Cox7b, Cpeb4, Cstb, Cxxc5, Cyb5a, Cycs, Dapk1, Dazap1, Ddx6, Dek, Dennd5a, Dhrs1, Dhrs11, Dnajc9, Dohh,
Dusp2, Dut, Dyrk2, Eef1b2, Eif2s2, Eif3h, Eif4e, Eif4e2, Eif5b-ps1, Emb, Ewsr1, Faap24, Fam117a, Fam89b, Farsb, Fbxo7, Fcf1, Fcmr, Fech, Fn3k, Foxa3, Foxn3, Fth1, Gadd45a, Gclc,
Gclm, Ghdc, Glod5, Gmfg, Gpbp1, Gsta2, Gypc, H2az2, Haus4, Hectd1, Hemgn, Hipk1, Hk1, Hmbs, Hmga2, Hmgb1, Hmgb2, Hmgn1, Hmgn3, Hnrnpm, Hp1bp3, Hrg, Hspe1, Hypk, Id2,
Ifrd2, Incenp, Inhbe, Isca1, Jchain, Katnbl1, Kcna2, Kcnn4, Kel, Khk, Kifc1, Krcc1, Lamtor2, Larp4b, Lgals3, Llph-ps1, LOC120102456, LOC685020, Lsm14a, Lsm5, Lsp1, Luc7l2, Lyar, Lyl1, Lyz2,
Med1, Memo1, Mgat3, Micos10, Minpp1, Mki67, Mkrn1, Mmp14, Mmp2, Mpp1, Mpst, Mrpl18, Mrpl41, Mrpl53, Mta2, Mtrf1l, Mxd4, Mybl2, Mycbp2, Nap1l1, Ncapd2, Ndufa5, Ndufb11, Ndufv2, Nedd4l,
Nfe2, Nme2, Nop10, Nptxr, Nxt1, Pabir1, Pacc1, Papss1, Pcbp1, Pck2, Pdcd6ip, Pecr, Pilrb2l2, Pld2, Popdc2, Ppp1cb, Ppp4r3a, Prc1, Prdx2, Prpf38b, Prpf39, Prph, Psma2, Psma5, Psmb4,
Psmc2, Ptcd3, Ptpn6, Ptpn7, Pts, Qki, Rab24, Rab5if, Rai14, Ran, Rbbp6, Rbbp7, Rbis, RBMXRT, Rec114, Rexo2, Rfc3, RGD1564906, Rilpl2, Rmnd5a, Rnasel, Rnaset2, Rnpc3, Rpl13a, Rpl23,
Rpl29, Rpl32, Rpl35a, Rpl39, Rpl6, Rps11, Rps15, Rps17, Rps20, Rps5, Rps7-ps20, Rps8, Rpsa, Rrm1, Rsad2, RT1-DMb, S100a4, S100a9, Scn4a, Sdcbp, Selenof, Serpini2, Skic8, Slc16a1, Slpi,
Slu7, Snrnp27, Snrpel1, Snx3, Sod1, Son, Spon2, Spop, Srd5a3, Stmn1, Stmp1, Stradb, Strn4, Sub1, Tacc3, Tacr1, Tagln, Tardbp, Tbce, Tcp11l2, Tfrc, Tmcc2, Tmem14c, Tmem256, Tnf,
Top1, Tpt1, Trak2, Tram1, Trpm7, Tsc22d4, Tspan8, Tubb4b, Tubb5, Uba2, Ube2b, Uqcrh, Urah, Urod, Use1, Usp2, Usp33, Vdac2, Vps51, Vrk3, Wbp2, Wdr83os, Xpo1, Xpo7, Ybx3,
Ypel4, Zc3h15-ps3, Zfand6, Zmynd8

Set: Etoposide-100 mg/kg in Corn Oil-Rat-Spleen-1d
